CPC006 A375 6H-pimozide-10.0
Homo sapiens, Enrichr library LINCS L1000 Chem Pert

Set type: genes differentially expressed after treatment with a drug or compound
Resource: https://clue.io/

Up-regulated or higher (8):
- ADH5 (alcohol dehydrogenase 5 (class III), chi polypeptide)
- C5 (complement C5)
- DICER1 (dicer 1, ribonuclease III)
- IFNGR1 (interferon gamma receptor 1)
- IGHM (immunoglobulin heavy constant mu)
- NR0B1 (nuclear receptor subfamily 0 group B member 1)
- NR0B2 (nuclear receptor subfamily 0 group B member 2)
- SMC1A (structural maintenance of chromosomes 1A)

Down-regulated or lower (5):
ARHGAP25, COPS7B, COX7C, CXCR3, ITCH
